# Busulfan_HepG2/C3A

Organism: Homo sapiens
Source: Harmonizome dataset Tahoe Therapeutics Tahoe 100M Perturbation Atlas
Set type: drug perturbation
Association: gene-drug perturbation associations by differential expression of gene following drug perturbation
Measurement: gene expression by RNA-seq

Busulfan perturbation in HepG2/C3A cell line (Tahoe Therapeutics)

Increased expression (100):
IGF2, SERPINA1, IGFBP1, HSP90AB1, PDLIM5, EHBP1, FNDC3B, MBNL2, SVIL, HSP90AA1, FAT1, HSPD1, DCBLD2, PARD3, PABPC1, ARIH1, AHR, FAM107B, PTCHD4, MBNL1, ROBO1, AHSG, LCOR, NEDD9, FOXP1,
DSTN, MKLN1, HIVEP2, GK, PCBP2, TXNRD1, NAP1L1, GAPDH, ITGAV, JMJD1C, PSME4, FBF1, CCL20, APOB, GRB10, TRIO, CRIM1, CRY1, PAWR, ROCK2, MAML2, LMO7, GCLC, NPM1, IGF2BP2,
RPLP0, CNKSR3, LRMDA, TOP1, ITGA2, MALRD1, SOD2, TNFAIP3, SYNE1, CDK6, ANKRD17, BIRC6, PUM1, KMT2E, TBC1D8, ARHGAP21, ASAP2, CUL3, LPP, SRGAP1, EEF1A1, KYNU, FOSB, DENND4A, AKAP13,
PERP, PHLDA1, YWHAZ, RAI14, ZBTB20, JAK1, ZSWIM6, GOLGA4, DYRK1A, ARL5B, SAMD4A, ATP1B1, HSPH1, RNF19A, PTP4A1, RASGRF2, TBL1XR1, UBE2D1, PSMD14, ARID1B, WDFY2, NFKB1, NRIP1, TNFRSF21, ZNF644

Decreased expression (100):
- AKAP12 (A-kinase anchoring protein 12)
- MT2A (metallothionein 2A)
- TPT1 (tumor protein, translationally-controlled 1)
- HSPA5 (heat shock protein family A (Hsp70) member 5)
- FN1 (fibronectin 1)
- TMSB10 (thymosin beta 10)
- H1-0 (H1.0 linker histone)
- PTTG1IP (PTTG1 interacting protein)
- NDRG1 (N-myc downstream regulated 1)
- TF (transferrin)
- ERRFI1 (ERBB receptor feedback inhibitor 1)
- PTPRF (protein tyrosine phosphatase receptor type F)
- PLCB1 (phospholipase C beta 1)
- VCL (vinculin)
- STC2 (stanniocalcin 2)
- PEG3 (paternally expressed 3)
- BNIP3 (BCL2 interacting protein 3)
- RBM39 (RNA binding motif protein 39)
- RNASET2 (ribonuclease T2)
- DHRS2 (dehydrogenase/reductase 2)
- DHRS3 (dehydrogenase/reductase 3)
- ARPC2 (actin related protein 2/3 complex subunit 2)
- ZMIZ1 (zinc finger MIZ-type containing 1)
- ZHX2 (zinc fingers and homeoboxes 2)
- MAPK13 (mitogen-activated protein kinase 13)
- ZMYND8 (zinc finger MYND-type containing 8)
- SPTBN1 (spectrin beta, non-erythrocytic 1)
- RPS21 (ribosomal protein S21)
- MAGI2 (membrane associated guanylate kinase, WW and PDZ domain containing 2)
- AHNAK (AHNAK nucleoprotein)
- TIMP1 (TIMP metallopeptidase inhibitor 1)
- SLC16A3 (solute carrier family 16 member 3)
- TIMP2 (TIMP metallopeptidase inhibitor 2)
- TM4SF1 (transmembrane 4 L six family member 1)
- PTPRN2 (protein tyrosine phosphatase receptor type N2)
- PLEC (plectin)
- KDM4B (lysine demethylase 4B)
- NPAS2 (neuronal PAS domain protein 2)
- ATP10A (ATPase phospholipid transporting 10A (putative))
- RUNX1 (RUNX family transcription factor 1)
- KIAA1217 (KIAA1217)
- MX2 (MX dynamin like GTPase 2)
- KDM7A (lysine demethylase 7A)
- STAT1 (signal transducer and activator of transcription 1)
- SLC2A3 (solute carrier family 2 member 3)
- RRBP1 (ribosome binding protein 1)
- RPS12 (ribosomal protein S12)
- ENO2 (enolase 2)
- PDGFB (platelet derived growth factor subunit B)
- ACSL4 (acyl-CoA synthetase long chain family member 4)
- LPCAT1 (lysophosphatidylcholine acyltransferase 1)
- SDC4 (syndecan 4)
- PRELID2 (PRELI domain containing 2)
- IFITM1 (interferon induced transmembrane protein 1)
- ERGIC1 (endoplasmic reticulum-golgi intermediate compartment 1)
- HOOK2 (hook microtubule tethering protein 2)
- RIGI (RNA sensor RIG-I)
- RNF213 (ring finger protein 213)
- SERPINE1 (serpin family E member 1)
- GNAS (GNAS complex locus)
- RPL38 (ribosomal protein L38)
- BNIP3L (BCL2 interacting protein 3 like)
- CANX (calnexin)
- PGK1 (phosphoglycerate kinase 1)
- NINL (ninein like)
- CTSB (cathepsin B)
- ANGPTL8 (angiopoietin like 8)
- CHST15 (carbohydrate sulfotransferase 15)
- GFPT1 (glutamine--fructose-6-phosphate transaminase 1)
- HNRNPH1 (heterogeneous nuclear ribonucleoprotein H1)
- TMEM123 (transmembrane protein 123)
- SPSB1 (splA/ryanodine receptor domain and SOCS box containing 1)
- ARHGEF18 (Rho/Rac guanine nucleotide exchange factor 18)
- ISG15 (ISG15 ubiquitin like modifier)
- COL7A1 (collagen type VII alpha 1 chain)
- APOA2 (apolipoprotein A2)
- UBE2D2 (ubiquitin conjugating enzyme E2 D2)
- RPLP1 (ribosomal protein lateral stalk subunit P1)
- IFI6 (interferon alpha inducible protein 6)
- SOX4 (SRY-box transcription factor 4)
- SCARB1 (scavenger receptor class B member 1)
- CXXC5 (CXXC finger protein 5)
- RPS19 (ribosomal protein S19)
- SDC2 (syndecan 2)
- OSMR (oncostatin M receptor)
- RPL36A (ribosomal protein L36a)
- MACF1 (microtubule actin crosslinking factor 1)
- MTUS1 (microtubule associated scaffold protein 1)
- RPL37A (ribosomal protein L37a)
- S100P (S100 calcium binding protein P)
- RAPGEF1 (Rap guanine nucleotide exchange factor 1)
- UBR4 (ubiquitin protein ligase E3 component n-recognin 4)
- LDHA (lactate dehydrogenase A)
- SPOCK2 (SPARC (osteonectin), cwcv and kazal like domains proteoglycan 2)
- RPL37 (ribosomal protein L37)
- HM13 (histocompatibility minor 13)
- METTL9 (methyltransferase 9, His-X-His N1(pi)-histidine)
- ITGB1 (integrin subunit beta 1)
- ARID3A (AT-rich interaction domain 3A)
- TMEM51 (transmembrane protein 51)
